# RP11-296O14.3-ASO_G0203739_10-DEGs

Organism: Homo sapiens
Source: Enrichr library FANTOM6 lncRNA KD DEGs
Set type: genes differentially expressed after knockdown, knockout, mutation or overexpression of the named gene
Resource: https://fantom.gsc.riken.jp/6/

Up-regulated or higher (819):
RAB11FIP1, INSIG1, SOD3, PSMB8, TRIM47, NPB, TCEA3, MVK, SPAG1, TPD52, NME3, AIFM1, LINC02482, SLC66A1LP, FSTL3, RNF122, MTARC1, CCL26, FAM171A2, TRIM6-TRIM34, FLYWCH1, CENPV, PIP5KL1, ZNF662, SUGCT,
PPL, LRRC74BNL, FBXO44, NIPSNAP1, PARP10, ATOH8, KEAP1, HLX-AS1, B4GALNT1, PIK3CD-AS2, CORO6, SLC18B1, LTA4H, CMAS, SNCG, MXD4, BCL2L11, TSPAN10, SEMA4G, DGKA, ZNF774, POMT1, B4GALNT4, MMAB, UBXN2B,
C1QTNF2, MARCHF2, SERP2, NOL3, TRIM69, C3orf18, HELZ2, ARVCF, ZNFX1, MAOA, ABRAXAS1, LY6S-AS1, TNNT1, TUBB2B, PDCD2L, OTULINL, TUFT1, BBS2, RFK, HSD17B7, MUC20, NCOA7, RNASET2, DDX60L, KLF8,
SQLE, PAK3, PLEKHG5, LACTB2, TMEM171, PARD6G, BLVRA, PGM5, GMPR, HOTAIRM1, MBNL1-AS1, KIAA0930, HOMEZ, PIERCE2, KCNK1, CATSPERT, GPSM3, PARP3, CAPN7, TMEM255B, ITGA7, BAIAP2-DT, PPP1R14A, FAM107A, TUBA4A,
OSR1, MAP6D1, SLC27A4, GMIP, INO80C, GAL3ST4, MIAT, EGFLAM, PTPRH, CNTNAP1, TMTC4, CFAP263, GPR153, INMT-MINDY4, HDAC4-AS1, RASSF4, SSTR1, B3GNT8, NAT14, NOTCH4, MELTF, RFX5, RGS11, FAM219A, ARRB2,
MDM2, KHK, LOC728554, ACOX2, ANK2, TSKU, CRIP2, RAB42, GDAP1, LINC01088, SEMA4F, PHLDA3, LTK, REC8, ABHD6, UFL1, SLC12A8, TMEM42, TRIM23, SNPH, CFB, FNDC4, CCDC88B, SPIRE2, PSORS1C1,
MAP4K2, CDKN1A, PIK3R3, EPS8L2, PRKCD, FAIM2, NECAB3, ADA, NACAD, BTG2, CCDC102A, EMC2, KIAA1549, STEAP2, KIF5A, SLC31A2, KRT18, SELENBP1, PRSS3, TRIM45, SLC50A1, PTGER1, CACFD1, CRABP2, EEF1A2,
STK4, RHBDF2, PACSIN3, DENND6B, C1GALT1C1L, HSPB2, MLLT11, ATP6V0E2, PLTP, TMEM198B, CD163L1, RHBDF1, DNAI3, HERC6, AMACR, ACVR1B, RINL, SQOR, SRD5A3, PGF, FAM187A, ABCB4, SLC16A4, AQP1, EGFL7,
USP44, ABCC6P1, TP53TG1, STARD10, MBOAT7, EFCAB13, ISLR, ZBTB39, TNFRSF10A, RWDD2A, SYNGR2, RCOR2, NINJ1, CCDC188, SESN3, ATP2A3, TGFBI, HSD11B1L, ETAA1, PARP12, RIPK3, LRRC43, MUC1, NYNRIN, RASL12,
RAB4A-AS1, HIP1R, SENCR, TMEM9, ZNF517, MDGA1, LINC00173, CTSH, TBXAS1, FN3K, TYMP, TMX4, GLI4, SIAE, ZNF702P, CRYL1, DBNDD1, TLCD1, HLA-L, OPLAH, MSRB2, CAVIN2, KATNAL2, RHBDL1, LRRC75B,
CCNG2, CTF1, PLPP6, NAA80, NYAP1, ITGB4, NFRKB, CTC1, ZNF660, INPP5J, DNAJA4, CKB, ACSS3, ATL1, DEPDC7, KIFC2, LINC02984, SNAI3-AS1, TSPAN15, CTSF, NAXE, SLFN5, SERPINF1, ZNF385A, CIMIP2B,
TTC39A, LOC101927476, IP6K2, TLCD5, DHX40, HRCT1, PLCXD2, APOBEC3G, CIDEB, RAB27B, ODAD3, GPRASP2, PRECSIT, TCN2, LOC107984450, TMEM53, ZFP92, MATN3, CTDP1, MAP6, CYB5A, CACNB1, IL17RD, CD36, CYP2S1,
SEPTIN6, TMEM154, SLC25A45, SWSAP1, HEXIM2, GIPC3, PHYH, SLC38A5, GSR, SMIM10L2B, CARD9, PPFIA4, MARCKSL1, IRF7, RRAD, FRZB, NUDT7, STON1-GTF2A1L, PYROXD2, GXYLT2, IDS, QPRT, CCDC74B, ANO8, GABRE,
DRC10, HMGCS1, MTMR9LP, LYNX1, LLGL1, CSRP1-AS1, FNBP1L, CRIP1, F10, FSD1, RNU6-925P, NALCN, AK3, SERPINB1, PPP1R3G, FUZ, STBD1, FKBP1B, ENO3, SLC46A1, CMBL, PPIL6, MKNK2, HSPB2-C11orf52, ABCA7,
HMGCR, ALDH6A1, ZC2HC1C, SEMA6C, SPATA20, DTNA, MTERF2, SLC67A2, PLK2, ALKBH6, THEMIS2, INMT, STARD6, CLCN2, SRP14-DT, IDH1, PTPRD-AS1, CD68, ZDHHC23, PSMC1, RABL2A, RASD1, DYNLT5, VAMP5, ALG10B,
IGFBP6, BSCL2, SPAAR, TMEM54, SLC35C1, PARD6G-AS1, MISO1, LAGE3, TLE6, AK7, CCDC24, SEPTIN4, MAP3K21, FLOT2, HUNK, HSD17B7P2, CNFN, ANKRD53, ABHD15, MLKL, AFTPH, TARS3, KCND1, SCNN1D, SLC6A8,
DNPH1, A4GALT, AIFM2, TST, PAPLN, AP1G2, PAQR8, FAM162A, TXLNB, INAFM1, ZBED5-AS1, ABTB1, REEP6, CABCOCO1, TMEM205, KBTBD3, GCNT1, ISYNA1, SYNGR3, STON1, LZTS3, VCAN, ELOVL6, PHKA1, IGDCC4,
NPL, WNT3, PTPRU, THSD1, STT3A-AS1, PORCN, ABCB6, OGFRL1, PTH1R, AS3MT, STRIP2, GALK1, HTATIP2, ZNF287, RETSAT, CCDC117, PTGES, BCAM, FHDC1, SLC26A11, RNF207, INA, SYCE1L, LOC105376805, GCAWKR,
GAREM2, NMB, CXorf38, PLA2G3, LINC02361, DUSP4, SESN1, HSD3B7, GPR162, CDA, SHC4, TMEM150A, MTM1, LINC01679, GSTO2, IFIT2, CLU, RFX7, CYP51A1, LINC02381, RNF112, SDSL, ISG15, TAP1, GNG11,
C11orf71, PCSK9, TMEM26, CCDC69, THAP8, TRPV4, CYFIP2, STXBP2, ANKRD65, VWA5A, MUC12-AS1, RHBDD2, QPCT, LRRK2, SLC8B1, AGTRAP, PAXIP1-DT, AGAP11, HENMT1, HSD17B8, TSPYL3, SEMA3B, CFAP300, HYAL3, OXLD1,
GAS6-DT, CRYAB, PDCD4, MYRF, CROT, TPPP3, CES2, SLC12A6, DNAJC27-AS1, PODNL1, KCNQ3, DTX3L, PYGL, PROCR, ACAP1, DALRD3, SEC61A2, EIF4E3, SLC29A4, RHOF, ZNF860, FURIN, CAPG, PLD3, DKK1,
PTRHD1, LRRC1, CD40, P2RX4, RAB3D, RASSF2, RSPH3, B3GALT4, FAM131C, DHRS7, DNAAF19, SLC1A1, ALDOC, CLDN7, SLC66A3, C1QTNF6, THBS3, LOC100130111, WBP1, TRAM2-AS1, CYP1B1, PLEK2, IFIT1, ROGDI, CCNA1,
APLP1, PLCD4, WDR54, MNMIP1, HARS2, NDRG4, APOC1, SERPINB9, SP110, TMEM35A, RNF32, GSTA4, ACVRL1, CASP9, TRPC1, SUSD2, SETD9, HDHD3, TUBG2, LAMA5, PRKAA2, PYCARD, KRT7, LGALSL, LOC100130370,
E2F5, PIERCE1, LPIN3, BFSP1, MTFMT, TMEM59L, IRF9, BRD3OS, KCTD14, FLVCR2, P2RX6, IDNK, S100A3, ZNF365, TSBP1-AS1, RSPH9, PLAC9P1, ARHGAP29, SLC16A5, IFI27, NUDT10, SYNPO, PARP9, SACK1H, BPHL,
TWF2-DT, LRRC17, CPA4, SIDT2, PRXL2A, LOC118142757, MMP11, OXCT2, WNT9A, TSPAN2, DIXDC1, DMPK, FBXO22, VPS37D, LINC00857, MCM3AP-AS1, HLA-K, TIMP4, FES, GPRC5A, GLRB, ZNF57, FBXO27, NAAA, TRAM1L1,
POMGNT2, INKA2, RASGRP2, MTURN, SLC45A1, ALDH1A3, ACADSB, PEX11A, LRRC56, DMKN, PALM3, SEMA4B, LIAT1, NADK2, KCNJ8, HSPA4L, TGFB3, CYS1, ISOC1, IFIT3, RN7SL111P, DLK2, KLHDC1, FECH, LMTK3,
AK1, CABYR, MOB3C, KIF6, CLN8, IP6K3, CTCF-DT, PPM1N, ZP3, PRDX5, SPR, HSPB8, NEIL2, CEP19, TYSND1, ARTN, FOXO4, TRPT1, NUDT8, PLXNB1, PTX3, TRIP10, EPHX2, NT5C3B, PLEKHN1,
ERG28, TNFRSF10A-DT, ELOVL4, MSMO1, RND2, CCDC112, CEND1, ROM1, ADPRH, NSDHL, PANX2, CA5B, CCR10, SCARB1, TDRKH, SALL2, ACADS, CNNM4, GLDN, SLC9A7P1, TPCN1, RDH10, RTN2, ADIRF, SDHAP3,
CA11, SLC48A1, GPR157, CEP126, ADGRG1, ADAMTSL4, CTXN1, CBLN3, DGCR6, SLC25A19, SLC40A1, CAMK1, KCNK15, SYT11, TNS2-AS1, FAM86JP, PRR7, LINC02762, PRRT3, CLIC3, JUP, ISG20, SSH3, CUEDC2, ASB9,
ZNF641, PCYOX1L, HPSE, C15orf61, GFAP, GIPC2, ACYP1, DAGLA, KLHDC9, TIGAR, LOC100130691, TP53I3, ASPN, IDI1, MORN4, ST6GALNAC4, AOX1, KBTBD7, DYRK1B, ACOT13, NLRP3, LRRC73, CYP2U1, ZFHX2, OTUD1,
ADAMTSL5, ICA1L, STRA6, MAGED4, LOC105371592, PANK1, ANKRA2, GALNT12, HES6, TDRD7, GGT1, SERPING1, RILP, CCDC9B, ACAT2, CYP2R1, RNF135, TNXB, RNF215, SPATA18, FOXN3-AS1, TLCD2, NLRX1, ALS2CL, BCL2L1,
SLC25A35, SNHG33, FBN1-DT, TNFRSF10C, SDHAF4, DNLZ, MUC12, RNF103, RPS6KA1, AHNAK2, MGARP, NSMF, RASSF7, SIGIRR, HVCN1, SMPD2, CCDC74A, GALC, EPS8L1, CPLANE2, RRM2B, FAXC, HDDC2, SEMA3F, OCIAD2,
CRYZL2P, REEP2, LINC01410, EPSTI1, JHY, FMOD, EPB41L5, ANKRD29, PEX1, RGS14, ME2, CCDC68, TM7SF2, TM6SF2, PLPP2, FDXR, COQ10A, PPP1R16A, NIT2

Down-regulated or lower (997):
SEMA5A, TLE1, PHF14, PEPD, GINS4, SEMA3C, FHOD3, CHTF18, TWIST2, PRDX6-AS1, BUB1, TOP1, MZT1, PCNX1, NRP1, PKD1, CDT1, ALG10, PILRB, STK24, POLR2J4, CLCN5, CD82, FLRT2, URB2,
SSH2, LRP1B, MYC, DOT1L, CPXM2, CDK5RAP2, NAB2, VPS35L, ETNK1, TCF19, SNRPN, NUP42, SIRT5, CEP192, AP3D1, ERBIN, FBXL19-AS1, H2BC18, NSD2, FAM135A, AP2A1, CDKAL1, MTA1, DGKI, PARD3B,
SIPA1L1, ACVR1, MGMT, TNIK, USP40, RALGAPA2, SYNE2, SETDB1, LSAMP, CDH11, DNMT1, ZNF730, ITGB1, ZNF718, COL8A1, PARVA, TSPAN5, CENPN, HS2ST1, LINC01397, KLF12, MCM10, SVIL, PVT1, PTPN1,
LINC00856, SLC9A8, BHLHE41, HPSE2, E2F1, WDR7, SDAD1, DHFR, NIBAN1, SPIDR, PARP11, CPAP, ST6GALNAC5, GUCY1A2, ZFAT, SDCCAG8, ANKH, SF3B4, MTF2, FZD6, MSH2, ABHD12, H3C12, CHRM3, HIRA,
ADAMTSL1, SUGT1P3, MAPK6, ZNF703, KIRREL3, ZNF519, SNHG8, BAZ1B, KAT6A, IQGAP3, CCDC186, ZNF143, SEPTIN7, MYO10, SPG11, CORO2B, COX11, CENPP, LINC01572, RNU6-2, MLPH, BIVM, RNU1-18P, BDH1, ATXN2,
ECE1, XYLT1, STK40, TBC1D22A, C4orf46, DPP4, KHDRBS3, LEF1, AK9, IMMT, PSME3IP1, H2BP1, CORO7, FMN2, MICU1, ZCCHC14, H3C13, PRKG1, CXCL8, ZNF281, THSD4, NPR3, SKAP2, IGF2BP3, FLYWCH2,
PPIA, EEFSEC, STMN3, LIMS1, ARHGEF17, H1-1, CENPW, GMDS, GEM, IER5L, COL4A2, RAPGEF1, INVS, FRMD5, STIMATE-MUSTN1, KPNA2, PBX3, HADH, TNFSF4, FEN1, SLCO2A1, LINC01128, GHDC, E2F8, RCAN1,
ALG9, NET1, TLN2, RGS2, NTF3, CADPS, REPS1, SRFBP1, NR2F1, ENPP1, KCNK2, SNAP25, ACTN1, GTSE1, SEPTIN7P2, DNAJC1, USP1, ELOVL5, FBXO5, NT5DC1, PCDHGA4, ZNF154, CAB39, SPTBN1, UPRT,
GOLGA8A, GOLGA4, UHRF2, TRIM55, FAT1, MEMO1, PRR4, ABL2, PTGER4, KRABD4, DHFR2, KCNMB4, PAX8-AS1, OPCML, KCNMA1, EPHA2, TENT4A, LIMD1, RAE1, UBE2E3, ADAMTSL4-AS1, LTBP2, MBD5, H4C11, DPY19L1,
BORCS5, CUX1, ADRA1D, VPS13B, FOXN3, COX7B, CRPPA, RPTOR, FERRY3, PFN1, KRTAP2-3, MIR3143, SBF2, KLF10, C4orf51, ANAPC2, GORAB, GABPB1, CDH4, HOXD4, NUBPL, LOC105369187, MGLL, H3C15, SPOCD1,
SENP7, DCAF6, PRIM1, IRF2, KIFC1, KIT, TUBGCP3, BNIP1, GADD45B, H2AC11, FARS2, HERC3, ZNF536, PHIP, OTUD5, ZBTB11, SLC45A4, TPM2, ARL2BP, CSNK1G1, SART1, PITX1-AS1, MRPL58, COPG2, DIP2C,
LTBP1, EXO1, PCGF3, NARF, CCND1, CCNA2, FMNL2, PYROXD1, TNC, BABAM2, MITF, NT5DC4, MEF2C, RBFA, SF3B1, OSBPL1A, ASPM, LOXL2, CAMK4, RNF114, CLEC16A, CORO1C, MYO1E, AGTPBP1, MOK,
DOP1B, POLA1, NPDC1, CDK15, AGPAT5, PLCB4, HDAC9, H2BC11, SNHG17, RGCC, NDST1, INPP5A, ARL17A, TRIM56, ZNF56P, CRTC1, SLF1, LOC100506403, GRIA4, CDK14, AP4S1, CMAHP, COMMD10, BLM, CIDECP1,
MIPOL1, C2orf76, CNIH3, ADAM19, GINS3, PIGA, MSRA, FAM111A, EPB41L2, GALNT2, ARSJ, NCAPH2, CTBP2, TENM3, RASA3, ARHGAP24, DDX39A, PITHD1, NSUN3, PTPRG, PGM3, H1-5, CAMK1D, MSI2, EXOC4,
SAMD3, EVC, SAMD12, SUCLG2, OSMR, RANGRF, DKK3, SETD4, AURKB, UTP15, VEGFC, EGR1, ETV6, ANLN, CMSS1, UBE2E2, TAF5L, COL6A3, MTX2, MZF1-AS1, MARK3, CHD6, ELL2, LARP1B, LPAR1,
LHFPL6, NEDD1, H2BC13, CBFB, SLF2, TRIB3, ATP6V1G3, RAD51, DLL4, SPRY4, PLXNA1, GAB2, PITPNC1, ARHGAP22, SIK3, SPHK1, LINC01775, COL5A3, H1-2, PRIMPOL, SOX9, MPP4, PDSS2, ABRACL, ZSCAN5A,
RPL6P19, NKTR, EFNA5, ZNF433-AS1, XPR1, OSBPL8, AGAP1, CKS2, RYBP, MMP14, PHLDA2, CLMP, SCFD2, CDK1, SELENOH, GSN, MMP17, PKD1P6, DMC1, ANKRD11, PIK3CA, CLN6, TRIM44, STAG3L5P, MINDY1,
HK2, PDLIM5, CXCL1, PRH1-TAS2R14, ARHGAP17, MSANTD2, SAMD4A, MGME1, KDM8, RRS1, CEP128, SPRY4-AS1, CENPF, KANSL1, ACTG1, TEAD1, TMX3, COL18A1, ACOT7, GLI2, H2BC5, MAP2K3, INHBA, ITGA2, IGFBP7-AS1,
NAV1, BIRC5, RRAS2, CDK17, RBM19, ATPSCKMT, AHRR, NR2F2, IRS2, R3HDM1, ANKRD49, TRIM13, EIF2AK3, MTNAP1, OPA1, CDCA8, ALG14, MEIS1, JPX, CRLS1, CSRNP2, FABP4, RPGR, SAPCD2, NIFK,
MSRB3, TMEM168, SLC41A2, THOC5, BBX, DENND1A, SNX9, RAB7A, CENPQ, VAC14, CCDC167, DOK6, CCDC50, PPP1R37, NALF1, CEP350, PVR, RAB28, GBA1LP, BTAF1, SLC9A1, TIMM9, CHM, GAS6, EGFR,
MIR924HG, MXD3, PID1, TRIOBP, NXPH4, ZNF710, DDIT3, HIPK2, SLC25A13, CRADD, TRHDE, H2BC15, COPS3, NBEA, EIPR1, ANKIB1, ITGB5, COL11A1, AMPH, FOXL1, CCDC22, SLC39A11, FANCA, CLCN7, WWP2,
ZNF184, TRPA1, ANO4, H2AC6, STAU2, SLC2A9, PIEZO1, PSAT1, IER3-AS1, KLHL15, PPP1R15A, CCN2, KISS1, MYB, ST6GALNAC3, PABPC4, ST3GAL1, EBF1, HES1, CHAC1, CCNY, ATF6, DCLK1, DPP4-DT, CXCL5,
C6orf62, NADK, SH3YL1, FENDRR, C9orf43, BEND3, SAP130, MAP1B, FOSL1, PDPK1, ASAP3, PRKD1, MGAT5, MPRIP, MIR4767, BTRC, CEP97, TNFRSF11B, SNAI2, SLC6A6, KCNN2, COTL1, FTH1, TRAF3, KIF9,
SHROOM2, MED24, CELF2, KPNA1, PCBP1, CDKN2B-AS1, GANC, POLR2A, H2BC12, H3C4, FRAS1, HMGB2, CADPS2, KITLG, PRKN, MAN2C1, EEF1AKMT2, XPO5, ANTXR2, TRAF3IP2-AS1, CDCA5, STIMATE, SPIN4, RGMB-AS1, FGFR1,
H1-4, CSMD2, FNDC3B, CKAP2L, ZFYVE16, C22orf39, PIPOX, RASA1, GMEB2, JARID2, SIRAL1, SPOCK1, RRM2, SLIT2, PTPRK, TLN1, POT1, MIR3648-2, RNF217-AS1, ATXN1, ERGIC1, PLXNC1, CACNA1C-IT2, CKMT2-AS1, SEMA3A,
H2AC21, BIVM-ERCC5, TXNDC16, SLC20A1, NCAPH, PANX1, LIN52, ALCAM, LZTS1, DYM, TMEM106A, TNS3, DLEU7-AS1, MED27, PBX1, NR2F1-AS1, STIM1, HIVEP2, KCNQ5, TROAP, PSMD14, STC2, NTNG2, ATP11A, STK32B,
KIF2C, DPF3, SLX4, DGKH, POLE, ZNF814, VCL, ABTB2, MIR3138, H4C8, RIMS2, KIF23, GLYCTK, MTR, IGF2R, PRDM5, PALM2AKAP2, CBS, LOC100288637, EDIL3, POU2F2, DSEL, HSPD1, HOXA4, RBM5,
CORO7-PAM16, SFI1, ANXA4, ICAM1, LDLRAD3, NCAM1, MAPK12, NOL10, NUP35, MSC-AS1, DLG5, STMN1, SDC4, KDM4C, UBLCP1, NSUN6, TMEM200A, PLXNA2, ATP2B4, APBB2, MAP4K4, KIAA1217, NAA30, WDR1, SLC9D1,
GRIK2, DST, RNVU1-22, IPO11-LRRC70, EXOC2, SECISBP2, ACTR5, AMD1, RAD51B, GPC6, TUB, PPP2R3C, ZNF566-AS1, FTO, CTTN, RUNX1T1, TUBA1B, ZC3H13, CCDC92, SMCHD1, FSIP2-AS2, DDAH1, CDC25A, VPS36, KIAA1549L,
NEK6, ZYX, TAGLN, POLE2, KCTD10, CARS1, SLC9B1, RNF213, PCTP, CEMIP, TUSC3, MCRIP1, SLC41A3, TPP2, WWTR1, ZBTB14, H4C3, TBCD, HMGA2, TJP2, STAG1, BMERB1, CAPZB, NSMCE2, ZC3H10,
CCNE2, KIF15, AKT2, FAM193B, COMMD1, H2BC4, STC1, FAF1, IKBKB, CCDC18, MASP1, MCM7, RASSF8, KIF14, CAMK2D, WDR37, MIR17HG, MCM8, POLA2, INSYN2B, PIGN, TMPO-AS1, SELENOI, EPHB1, STOML1,
ERLIN2, NFATC2IP, CRIM1, ZNF551, PLAU, TEDC2, VPS29, ZNF285, SREBF1, SGIP1, ZNF407, NUP153, CDC25C, ADAM12, SCUBE3, SLC39A10, KRTAP1-5, ITGA6, IGF1R, SLC38A12, H2BC21, SLC14A1, FRMD4A, H2AC13, CD274,
FAM111B, MAD1L1, SLC3A2, KIF26B, RBM26, DFFB, MED13L, AKAP13, DOCK2, COL13A1, APPL2, JADE2, HNRNPA2B1, NRF1, LOC105372522, TPM4, NRM, H2AC20, RTTN, NTM, KLHDC4, LPP, ZBTB2, PLCE1, COLGALT1,
HS3ST3B1, ENPP2, ANTXR1, NEGR1, CZIB, MCM5, MECOM, STS, KIRREL1, FOXC1, KDM6A, USP16, CDC25B, RPS6KA2, DLEU2, ZSWIM6, MALAT1, MAGI1, SERPINE1, ATG7, MCPH1, MCM3, CBX5, RFX8, CUTC,
BOLA1, MAP3K5, PKMYT1, COL4A1, PRC1, PROS1, PRR11, SLC7A1, SLC38A10, EEPD1, CDCP1, WDR76, WNK1, MSX2, UBASH3B, BRIP1, VILL, FAM174B, STAG3L5P-PVRIG2P-PILRB, PKNOX1, NFIL3, ORC6, SLC41A1, SIL1, ZNF121,
RNF8, BCL2, ZFAND3, CHRM2, SH2D5, TGM2, IGF2BP2, ST3GAL4, RGS4, TMEM18, GREM2, SEMA7A, HGF, PDGFD, CDH2, EPHB2, KIZ, NR2F2-AS1, NLK, ANO10, SNORD13, ITPK1, CHAF1A, ARL15, SBF1,
SEMA6A, HNRNPD, SNURF, NUPR1, H2AC7, NRL, HNRNPDL, GCDH, MBNL1, TRIO, GSTCD, EVC2, MAML3, ASF1B, DOCK1, SH3RF3, CDC50A, TM9SF4, COQ7, LINC01776, AACS, FKBP1C, PSG8-AS1, LGMN, RBMXL1,
FUT8, ZC3H7A, TFDP1, WNT5B, RAB3B, NHS, NAA50, VTI1A, NASP, MYCBP2, HIVEP3, FBXW11, MDN1, PTGS2, GPR39, STX8, ELK3, OLA1, RASSF3, PFAS, ZNF566, ELFN2, ATP2B1, HLCS, RAD18,
TRAF5, PCF11, NBR2, EMC1, CPM, RNVU1-15, ZNF521, EHD4, ZGPAT, TIMP2, AKT1S1, ETV1, UBE2C, LARGE1, AASS, RAD51AP1, N4BP1, SLC8A1, PPIEL, MYOF, GOLIM4, FGFRL1, TENM2, PDCD6, RNF149,
GRIA1, RXRA, RASGRP3, PAN3, NOL11, CARMIL1, PLEKHG4, TIPIN, NUCKS1, MAML2, ETV5, ATP9A, NUP54, H1-3, MMS22L, LMF1, FOXC2, ZNF544, SIPA1L3, CDH13, CDH18, LITAF
